# CASP6

Organism: Homo sapiens
Source: Harmonizome dataset CM4AI KOLF21J CRISPRi Gene Perturbation Atlas
Set type: gene perturbation
Association: gene-gene perturbation associations by differential expression of gene A following perturbation of gene B
Measurement: gene expression by RNA-seq

caspase 6, apoptosis-related cysteine peptidase. This gene encodes a protein which is a member of the cysteine-aspartic acid protease (caspase) family. Sequential activation of caspases plays a central role in the execution-phase of cell apoptosis. Caspases exist as inactive proenzymes which undergo proteolytic processing at conserved aspartic residues to produce two subunits, large and small, that dimerize to form the active enzyme. This protein is processed by caspases 7, 8 and 10, and is thought to function as a downstream enzyme in the caspase activation cascade. Alternative splicing of this gene results in two transcript variants that encode different isoforms. [provided by RefSeq, Jul 2008] (NCBI Entrez Gene Database, 839)

Increased expression (292):
MAGEB17, MAGEL2, MAGEA12, THPO, PRDM16, ADRB1, TMEM232, TLR6, MYH13, KRT17, PARP10, ROBO2, GABRP, TBX1, ASTL, ASCL3, EIF2S3B, IDO1, BTNL2, USP26, MINAR2, ZC3H11B, DLGAP2, CCDC9B, SLC39A12,
CD274, LILRA4, PNMA5, GPR22, CTNNB1, ATP11A, KNG1, GRIA2, CCDC141, PCDHGB3, DHRS9, OR2J2, KTN1, SPINK7, OR10A4, ASPDH, LBR, GIMAP4, HCRTR2, SLC9C1, SPACA5, S100A7A, RTP4, FAM9B, BTBD16,
RBP4, LKAAEAR1, CLEC2B, NRGN, SP6, ARSL, BMP5, TRAT1, ATF7, EDDM3A, CRH, TRDN, OCSTAMP, MEIKIN, PTK6, ATOH1, BMP3, GPD1, SRMS, LOC124905976, ROPN1B, ST6GALNAC1, ASB11, NEURL3, IQCF1,
ASB9, ASB5, C10orf53, OR51M1, SELL, CLEC6A, ALDOB, DERPC, KRABD2, RPS21-DT, NOTCH2NLB, H4C15, SERTM2, CLEC20A, TEX13C, ODAPH, ITPRID1, CPLANE2, LORICRIN, MSGN1, RNF183, CD79A, SH3PXD2B, DAO, CHODL,
NXPE4, TUBA3D, GGT5, NKX2-6, PCDHA2, IL12RB1, OR5H6, TLR7, MYOC, ABCB11, DPY19L3, GDF9, C6, ALG10B, UTS2, ATP2B3, CACNG2, CDSN, PRR4, PIWIL1, GJA4, EREG, HTR2A, GBA3, ONECUT3,
RORC, IL1B, TEX12, NUTM2D, DNAJB13, CHST8, TF, PATE2, LRRC74B, TH, WFDC10A, VWA7, PYHIN1, PCDHGA3, SOWAHA, KCNK9, MRLN, OR56A4, LCNL1, LCT, TESPA1, VNN2, UGT2B15, BPIFB4, PRM1,
GOLGA6B, TPSB2, ALDH3B2, TMEM86A, DLX1, TMPRSS15, ADRA1B, LY6G6D, SERPINB5, PPP1R3G, OTP, WNT10B, ADAM19, FKBP1C, CCDC70, TTC23, GOLGA8J, OR52N5, STOML3, CFD, ALLC, RNF148, TRIM7, NR5A1, GPR61,
CTSW, SNCG, KIAA0825, ANKRD2, CIB4, USP17L7, ATP6V0D1, GCGR, MYH7B, ZNF143, MRPL49, CD86, ADPRH, USH2A, DTL, RPF1, NET1, UBE2B, NUP160, HDAC10, PSMD9, TIE1, POLA1, THUMPD2, DAZL,
HCLS1, GSDME, KLK6, RAX, SLC25A38, ATP1A2, TRIM4, SPRYD4, TRPM5, TRPM1, GAL, S100A4, CIMAP1D, KCNK1, STEAP1B, REPS1, SLA, FOXD1, CUZD1, SLC22A2, KCNIP1, HOGA1, RAD9B, DNAH9, SIT1,
EGLN2, RBM8A, CBLL1, MYL11, SAXO1, ABCB1, NPAT, WDR49, ZBTB16, EXD1, CHSY3, TAF2, LRP8, SLC26A2, FAAH2, CR1, MARS1, GRPR, MAPK10, LMBR1, SMIM14, PLCXD1, PIPOX, NSD2, TGFBR3L,
HPSE2, TOR4A, EGFL7, CLEC2D, FSCN1, STAT1, PI4KA, JAZF1, IRX2, ZNF160, SPATA16, ICE2, THRB, TANGO2, ZZZ3, BIRC6, LRRC37B, PPFIBP2, TMEM213, STAU1, TTN, ZCCHC4, KIF16B, HRAS, TMEM140,
MASP1, NLRC3, ERVH48-1, DIAPH2, TPST2, LOXL2, LRRN2, GSE1, ATXN7L2, SOCS5, MAMDC2, SEC16A, WFDC10B, NEK7, MAGEA4, AR, PTPRN2

Decreased expression (145):
NUDT18, ARL11, SPDYE17, STAT3, ZNF580, VSTM2B, DDX4, PAFAH1B3, NAE1, EPO, MAEL, PLA2G4A, ARHGDIB, HBA2, OR56A3, CX3CL1, NXPH4, BAAT, GADL1, ADAMTSL5, SULT6B1, TWIST1, SLC9C2, WNK4, GPLD1,
CASP6, KCNK15, MMP12, TRIM15, DYDC1, SHE, GIPR, FRG2C, ZNF83, CATSPERZ, CCDC181, YIPF4, AGXT2, CD27, GOLGA8R, ALDH3B1, KCTD16, CALCA, HLA-F, NLRP14, KLHL6, FAM43B, DIPK1B, DECR2, FRAS1,
CEBPA, BTK, CA9, GSG1, ABCG4, SPHK2, CCDC126, OVCH2, UQCC5, SLC29A4, TRAP1, NXNL2, PRPS1, LYPLA2, GARIN2, RAB21, HPRT1, RIC3, CSTF2T, CRACD, SYT2, FTO, NLGN3, SCG5, ERBIN,
ZSCAN1, BBS10, TWSG1, GNAQ, SVBP, WDR20, SIL1, ALG5, UQCC4, TIMM8B, TESK2, BCKDK, VDAC1, ENSA, MASP2, ZNF891, HCRT, PAG1, PRDM6, AP3M1, CD164, FSD1, SYT14, RIOK1, UBE2V2,
DOK5, GABRA1, RRH, ABCE1, BUB3, OLIG1, ACSS1, LHCGR, KBTBD2, CMTM4, LMLN, ZCCHC7, C9orf153, AMER1, TIMM44, NRG2, FAM86B2, SLC38A6, P4HA1, GRM1, RILPL1, PITPNB, BTN2A1, NUF2, TRIT1,
NME2, MIPOL1, RBMXL1, PTPRU, PHTF1, GALNT12, SNX11, SHISA9, SFMBT2, SEPTIN10, ELOB, ADK, DOCK9, LDOC1, MUTYH, TCAIM, VAT1L, FANCI, STRAP, TNFAIP8L2-SCNM1
